Organism: Homo sapiens
Source: Enrichr library LINCS L1000 Chem Pert
Set type: genes differentially expressed after treatment with a drug or compound
Resource: https://clue.io/

Up-regulated or higher (76):
AAK1, ABCA5, ABCA6, ABCC6, ACAA2, ADCY2, ADGRB1, ADH5, ADSS2, AFF1, AHNAK, AP1M2, APBA1, APMAP, ARL4A, ASMTL, ASRGL1, AURKA, B3GALT2, BAHD1, BCKDHB, BCL10, BMAL1, BMP10, BTF3,
C1orf35, C2CD5, C6orf47, CCHCR1, CCL5, CDC14B, CMKLR1, COLGALT2, CORIN, CTBP2, CYP51A1, DCAF6, DHRS7, DLEC1, DMWD, DNTTIP2, DPY19L2P2, DRD1, DYRK1B, EDA, EHMT1, ELAVL2, ENPP1, EPOR, ESR1,
ETF1, FLJ42627, FRMPD1, GAPDH, GPATCH1, HADHA, HLA-DRA, KRIT1, LOC644450, MTHFD2, NALF2, NAXD, NOC2L, NOSIP, NOTCH1, NR0B2, PLCE1, PTK2B, R3HDM4, RAP1GAP, RBM6, RETREG2, RPAP1, STX1A, STXBP1,
TMEM230

Down-regulated or lower (39):
ABCE1, ACO2, ADO, AICDA, APRT, ARHGAP35, ARID5B, ASMT, BTBD7, CALU, CLEC16A, CPSF6, DNPEP, DYRK1B, GABBR1, HMOX2, IFT122, ITIH4, KCNJ12, KLHL9, KRT8P12, MPP3, MYO1F, NRG1, ODAD2,
OR10J1, OXA1L, PIK3R3, PLSCR1, PPM1H, PRR5, PRSS23, RAB3GAP2, RABGAP1, SLC17A7, SNHG20, TMEM258, TP53BP1, VAMP3

Gene set: CPC019 HA1E 6H-BRD-K31856043-10.0
